Gene set: FLII
Species: Homo sapiens
Database: Harmonizome dataset CM4AI KOLF21J CRISPRi Gene Perturbation Atlas
Description: flightless I homolog (Drosophila). This gene encodes a protein with a gelsolin-like actin binding domain and an N-terminal leucine-rich repeat-protein protein interaction domain. The protein is similar to a Drosophila protein involved in early embryogenesis and the structural organization of indirect flight muscle. The gene is located within the Smith-Magenis syndrome region on chromosome 17. [provided by RefSeq, Jul 2008] (NCBI Entrez Gene Database, 2314)
Set type: gene perturbation
Association: gene-gene perturbation associations by differential expression of gene A following perturbation of gene B
Measurement: gene expression by RNA-seq

Increased expression (228):
PVRIG, HES7, KRTAP21-1, PEAR1, ARHGAP30, OLIG1, MT1HL1, SLC30A4, C19orf67, FOXA2, PRSS41, BPIFA2, PLVAP, CHRNG, AKAP14, TRH, CELF3, CABP4, AKR1C2, TRIM74, RFPL3, C11orf87, C2orf78, PRDM8, STEAP4,
SLC10A5, LOC102724877, RNASE6, NRSN1, ABRA, KLLN, DIO3, TRPV3, BHLHE40, C2orf80, SHISA7, RABGAP1L, F2, TRIM48, GPR101, APOA1, SPMIP3, CBLIF, PTH1R, MCHR2, ADGRG3, SPMIP10, SRGN, TBC1D3B, ABCC12,
GARIN1A, DEFB131B, C17orf113, SMIM45, MYMK, EZHIP, SEPTIN12, CCDC197, TEX46, H1-8, XKR3, MYL10, SPATA25, RUNX3, MC1R, MYH13, NXPE1, PCDHA1, SLFN14, OR2A7, OR2A5, APOBEC4, RASAL3, OR8G5, MROH5,
LTK, DLK1, GPR88, PABPC1L2A, FGFBP1, S100G, RGS9BP, CTAGE4, PCDHGA2, APBB1IP, SERPINA5, FAM47C, KLK14, ABCA10, MAEL, PLGLB2, ANKS4B, IGF2, HLA-DQA1, GLTPD2, CYP2C19, RORC, SNX31, CDHR5, AQP7,
GSTT2B, TPSG1, LCN1, ZNF541, FAM163A, IGFBP1, C2orf66, NIPAL3, TAF7L, CLEC4D, TRIM50, RHAG, ZC3H12D, GOLGA8N, PRH2, CA5A, TMPPE, ANGPTL3, CSF1R, LGALS12, TYR, IL37, HPGDS, PPP1R27, BTG4,
SLC36A2, GPRC5D, DMRT2, KCNH3, SLCO1C1, CLRN2, ASAH2, PPP1R3G, SCNN1B, CD86, PML, IDUA, FOCAD, ZNF215, LOC112694756, LSM11, DCUN1D3, COMMD3, CHRNB4, SLC35F2, PCIF1, OXLD1, R3HDM1, ZMAT4, PHYHIP,
ELOVL1, DNASE1, TLR2, LRRC3, EFHB, NPNT, HPX, OR6A2, ANGPTL7, PPP1R36, BTBD18, MMRN2, KDELR2, MARCHF10, CSAG3, DDTL, CCDC191, MAP7, L1CAM, MGAT4A, PEX11A, SLC2A4RG, ATE1, ALOX5AP, C5AR1,
ROR1, KLK4, SLC16A8, MAP4K5, MED13, SHARPIN, TMEM259, NOAZFP, SHPRH, NRG3, RBM26, ZNF518A, FGGY, USH2A, PPDPF, TSTD1, DHX37, R3HCC1, CD109, H2BC17, CMTM1, SLC22A1, DDX43, AGA-DT, OXCT2,
NEK7, CTTNBP2, ADAMTS1, CDKL5, KIAA1671, BAZ1A, PLIN2, FOXK1, CLPB, CSAD, AIRIM, CMKLR2, TTLL9, CFAP300, MAGOHB, BEGAIN, KEL, EXOC5, CCDC167, NOD1, BCLAF3, ADAMTS16, TATDN2, EGF, CNTRL,
SPIB, BACE2, SYN3

Decreased expression (128):
- GDF3 (growth differentiation factor 3)
- FBXW12 (F-box and WD repeat domain containing 12)
- PCSK1 (proprotein convertase subtilisin/kexin type 1)
- MMAA (metabolism of cobalamin associated A)
- ZBTB47 (zinc finger and BTB domain containing 47)
- LRP2 (LDL receptor related protein 2)
- HSD3B7 (hydroxy-delta-5-steroid dehydrogenase, 3 beta- and steroid delta-isomerase 7)
- TMEM100 (transmembrane protein 100)
- GP1BB (glycoprotein Ib platelet subunit beta)
- VSTM2A (V-set and transmembrane domain containing 2A)
- RGS11 (regulator of G protein signaling 11)
- OR56A4 (olfactory receptor family 56 subfamily A member 4)
- NOD2 (nucleotide binding oligomerization domain containing 2)
- RAI2 (retinoic acid induced 2)
- WNT5A (Wnt family member 5A)
- COL11A2 (collagen type XI alpha 2 chain)
- A1CF (APOBEC1 complementation factor)
- VWC2 (von Willebrand factor C domain containing 2)
- PSTPIP2 (proline-serine-threonine phosphatase interacting protein 2)
- PRR22 (proline rich 22)
- POTEF (POTE ankyrin domain family member F)
- THSD1 (thrombospondin type 1 domain containing 1)
- AMER2 (APC membrane recruitment protein 2)
- PLK5 (polo like kinase 5 (inactive))
- DPPA3 (developmental pluripotency associated 3)
- HCRTR2 (hypocretin receptor 2)
- KRT222 (keratin 222)
- CCDC194 (coiled-coil domain containing 194)
- MSMP (microseminoprotein, prostate associated)
- GOLGA6L10 (golgin A6 family like 10)
- GPR34 (G protein-coupled receptor 34)
- MATCAP2 (microtubule associated tyrosine carboxypeptidase 2)
- ADCY4 (adenylate cyclase 4)
- GPRASP3 (G protein-coupled receptor associated sorting protein family member 3)
- MTRFR (mitochondrial translation release factor in rescue)
- TERB1 (telomere repeat binding bouquet formation protein 1)
- ZNF835 (zinc finger protein 835)
- LHX8 (LIM homeobox 8)
- APOBEC3G (apolipoprotein B mRNA editing enzyme catalytic subunit 3G)
- SLC11A1 (solute carrier family 11 member 1)
- FOLR1 (folate receptor alpha)
- TBX22 (T-box transcription factor 22)
- PRB2 (proline rich protein BstNI subfamily 2)
- ARL5C (ARF like GTPase 5C)
- C1orf87 (chromosome 1 open reading frame 87)
- LRRC19 (leucine rich repeat containing 19)
- MESP1 (mesoderm posterior bHLH transcription factor 1)
- SPAG8 (sperm associated antigen 8)
- AMN (amnion associated transmembrane protein)
- KDM1A (lysine demethylase 1A)
- ITGB1BP2 (integrin subunit beta 1 binding protein 2)
- FLII (FLII actin remodeling protein)
- RPS15A (ribosomal protein S15a)
- ACTB (actin beta)
- NCOA7 (nuclear receptor coactivator 7)
- CHRM3 (cholinergic receptor muscarinic 3)
- EARS2 (glutamyl-tRNA synthetase 2, mitochondrial)
- MRM2 (mitochondrial rRNA methyltransferase 2)
- RCN3 (reticulocalbin 3)
- JPH2 (junctophilin 2)
- WDR45B (WD repeat domain 45B)
- POU5F1 (POU class 5 homeobox 1)
- C19orf73 (chromosome 19 open reading frame 73)
- CHRDL1 (chordin like 1)
- EOLA2 (endothelium and lymphocyte associated ASCH domain 2)
- PTGES3 (prostaglandin E synthase 3)
- SELENOK (selenoprotein K)
- PXK (PX domain containing serine/threonine kinase like)
- FBXO33 (F-box protein 33)
- HMG20A (high mobility group 20A)
- SMIM26 (small integral membrane protein 26)
- TPT1 (tumor protein, translationally-controlled 1)
- C2CD2L (C2CD2 like)
- FGF23 (fibroblast growth factor 23)
- KLHL5 (kelch like family member 5)
- DDX60L (DExD/H-box 60 like)
- CNTN2 (contactin 2)
- TAF3 (TATA-box binding protein associated factor 3)
- ZNF146 (zinc finger protein 146)
- VCL (vinculin)
- MEIS3 (Meis homeobox 3)
- LRRC17 (leucine rich repeat containing 17)
- ANKRD36C (ankyrin repeat domain 36C)
- ELMOD1 (ELMO domain containing 1)
- CHRNE (cholinergic receptor nicotinic epsilon subunit)
- RHOJ (ras homolog family member J)
- CCDC22 (CCC complex scaffolding subunit CCDC22)
- ZNF585A (zinc finger protein 585A)
- TMEM269 (transmembrane protein 269)
- NFATC1 (nuclear factor of activated T cells 1)
- DDX28 (DEAD-box helicase 28)
- GLIPR1 (GLI pathogenesis related 1)
- FERMT3 (FERM domain containing kindlin 3)
- LRRC66 (leucine rich repeat containing 66)
- GDI2 (GDP dissociation inhibitor 2)
- ALOX12 (arachidonate 12-lipoxygenase, 12S type)
- TINCR (TINCR ubiquitin domain containing)
- SLC25A15 (solute carrier family 25 member 15)
- HHAT (hedgehog acyltransferase)
- MEX3D (mex-3 RNA binding family member D)
- TRAF1 (TNF receptor associated factor 1)
- NLGN2 (neuroligin 2)
- RSAD1 (radical S-adenosyl methionine domain containing 1)
- HAUS1 (HAUS augmin like complex subunit 1)
- RGL2 (ral guanine nucleotide dissociation stimulator like 2)
- TMPRSS9 (transmembrane serine protease 9)
- YTHDF2 (YTH N6-methyladenosine RNA binding protein F2)
- SDAD1 (SDA1 domain containing 1)
- NGRN (neugrin, neurite outgrowth associated)
- NRG1 (neuregulin 1)
- ARFRP1 (ARF related protein 1)
- GCLC (glutamate-cysteine ligase catalytic subunit)
- FSTL1 (follistatin like 1)
- BRF1 (BRF1 general transcription factor IIIB subunit)
- THSD4 (thrombospondin type 1 domain containing 4)
- AGFG2 (ArfGAP with FG repeats 2)
- ZNF775 (zinc finger protein 775)
- GEMIN8 (gem nuclear organelle associated protein 8)
- RAD51C (RAD51 paralog C)
- SCUBE1 (signal peptide, CUB domain and EGF like domain containing 1)
- CAPN6 (calpain 6)
- TNFAIP3 (TNF alpha induced protein 3)
- ECT2L (epithelial cell transforming 2 like)
- FBXO15 (F-box protein 15)
- ZNF837 (zinc finger protein 837)
- SPDYE10 (speedy/RINGO cell cycle regulator family member E10)
- PLA2G10 (phospholipase A2 group X)
- TRUB1 (TruB pseudouridine synthase family member 1)
